CPC006 SKM1 6H-isoliquiritigenin-10.0
Homo sapiens, Enrichr library LINCS L1000 Chem Pert

Set type: genes differentially expressed after treatment with a drug or compound
Resource: https://clue.io/

Up-regulated or higher (160):
PMPCA PMP22 NPRL2 RPA1 DKFZP434A062 CRYGB NPEPL1 UBE2C CASKIN2 RREB1 ALOX5AP CYLD L1CAM ANXA2P1 KCNQ2 PTMA PKLR PPP1R14B RPL18 AGRN CD81 HLTF SOX11 ESR1 AAK1
RAB5C HADHA DNTTIP2 CEP76 SYNGR3 AFF1 DTL CLOCK CNTN1 SIKE1 HUNK PNLIPRP2 XK CDH3 OPRM1 OR10J1 PLXNA1 HSP90B1 AKAP9 KHDRBS1 CORO1A DSG2 LOC145678 ANKRA2 MFSD1
C5 BATF BICD2 COPS7B ERLIN1 BTF3P11 DENR NR0B2 TMEM94 DICER1 ANKRD12 COPZ2 EDA2R HDGFL3 TLL2 IFT122 LAMB4 IGHM NPBWR2 ASRGL1 NREP WNT7A CDK6 EP300 AP2S1
REEP4 RPA2 CARD10 ODAD2 EPS8 CDHR1 ST3GAL6 ITGA4 ADH5 CLN3 TCP11L1 MELK CYP1A2 MTCL1 STX1A ALDH18A1 ITGB3 ATP13A1 CCT8L2 SFRP1 SIGLEC8 BMAL1 PPARG PLCE1 PRX
AMZ2 CNTNAP2 WSB2 CDC27 CCL25 HSPH1 PTK2B AURKA PPAN NRTN DR1 HLF CRYGC DTNB SPINK2 PKP3 AASS LAMA1 CCT8 CD33 BMP15 RITA1 TMT1A KIRREL1 AAGAB
STIMATE C2CD5 ABCC6 ANK1 TMEM258 RGS5 GNAI2 CCZ1 ATP6V0E1 ARF6 DDX18 SERPINB13 NR2F6 EIF4B TRIM13 GJB5 DNMT1 SLC26A1 CLEC16A SSTR3 HMOX1 AQP1 DENND2D GOLGA2 RFC2
PHGDH AP1S1 AMIGO2 CAPRIN1 NRSN2 CGREF1 SMC1A ACTL7A KNL1 DLEC1

Down-regulated or lower (64):
- ACOX1 (acyl-CoA oxidase 1)
- ACRV1 (acrosomal vesicle protein 1)
- ADGRV1 (adhesion G protein-coupled receptor V1)
- AFM (afamin)
- ALPL (alkaline phosphatase, biomineralization associated)
- AOAH (acyloxyacyl hydrolase)
- API5 (apoptosis inhibitor 5)
- ARF1 (ARF GTPase 1)
- ARFRP1 (ARF related protein 1)
- ARHGEF6 (Rac/Cdc42 guanine nucleotide exchange factor 6)
- ASGR1 (asialoglycoprotein receptor 1)
- ATP2A3 (ATPase sarcoplasmic/endoplasmic reticulum Ca2+ transporting 3)
- ATP4B (ATPase H+/K+ transporting subunit beta)
- B4GALT4 (beta-1,4-galactosyltransferase 4)
- BCL2 (BCL2 apoptosis regulator)
- BCL2A1 (BCL2 related protein A1)
- BLM (BLM RecQ like helicase)
- BRD4 (bromodomain containing 4)
- CAMSAP1 (calmodulin regulated spectrin associated protein 1)
- CD80 (CD80 molecule)
- CHAT (choline O-acetyltransferase)
- CLCNKB (chloride voltage-gated channel Kb)
- CLINT1 (clathrin interactor 1)
- CPOX (coproporphyrinogen oxidase)
- CXCR5 (C-X-C motif chemokine receptor 5)
- DPP6 (dipeptidyl peptidase like 6)
- EIF4A1 (eukaryotic translation initiation factor 4A1)
- EPB41L2 (erythrocyte membrane protein band 4.1 like 2)
- GM2A (ganglioside GM2 activator)
- GNAS (GNAS complex locus)
- GNL3L (G protein nucleolar 3 like)
- GREM1 (gremlin 1, DAN family BMP antagonist)
- H2BC8 (H2B clustered histone 8)
- HLA-DRA (major histocompatibility complex, class II, DR alpha)
- KCNH4 (potassium voltage-gated channel subfamily H member 4)
- LEPR (leptin receptor)
- LOC100499177
- LOC100505650
- LPCAT3 (lysophosphatidylcholine acyltransferase 3)
- LPGAT1 (lysophosphatidylglycerol acyltransferase 1)
- MFNG (MFNG O-fucosylpeptide 3-beta-N-acetylglucosaminyltransferase)
- MTERF3 (mitochondrial transcription termination factor 3)
- NPR2 (natriuretic peptide receptor 2)
- NR3C1 (nuclear receptor subfamily 3 group C member 1)
- NR3C2 (nuclear receptor subfamily 3 group C member 2)
- OR7A5 (olfactory receptor family 7 subfamily A member 5)
- PAIP1 (poly(A) binding protein interacting protein 1)
- PGGT1B (protein geranylgeranyltransferase type I subunit beta)
- PPP2R3C (protein phosphatase 2 regulatory subunit B''gamma)
- PRRC2C (proline rich coiled-coil 2C)
- PSMG1 (proteasome assembly chaperone 1)
- PUM2 (pumilio RNA binding family member 2)
- QTGAL (queuosine-tRNA galactosyltransferase)
- RAB27A (RAB27A, member RAS oncogene family)
- RXYLT1 (ribitol xylosyltransferase 1)
- SHTN1 (shootin 1)
- SMNDC1 (survival motor neuron domain containing 1)
- SPEN (spen family transcriptional repressor)
- ST6GAL1 (ST6 beta-galactoside alpha-2,6-sialyltransferase 1)
- TGFB1 (transforming growth factor beta 1)
- URI1 (URI1 prefoldin like chaperone)
- WSB1 (WD repeat and SOCS box containing 1)
- ZNF821 (zinc finger protein 821)
- ZSWIM8 (zinc finger SWIM-type containing 8)
